CPD001 MCF7 24H-niclosamide-10.0
Homo sapiens, Enrichr library LINCS L1000 Chem Pert

Set type: genes differentially expressed after treatment with a drug or compound
Resource: https://clue.io/

Up-regulated or higher (113):
AASS, ABCA5, ABCA6, ABCC5, ACTG1, ADAM11, ADAMTS7, ADCY2, ADCYAP1, ADH5, ALDH3A2, ALG12, AMACR, AMDHD2, APEH, ARHGAP19, ARHGAP22, ARHGEF10, ARID5B, ASMTL, ATN1, ATXN10, ATXN2L, BATF, BET1,
BEX4, BHLHE40, C5, CA4, CACNG4, CACNG5, CALU, CAPRIN1, CARMIL1, CBLL1, CCL25, CCND1, CCR9, CD40, CD44, CDC42EP4, CDC45, CDHR1, CEP72, CEP76, CFH, CLN8, COL4A3, COMMD8, CPD,
CSF3R, CTBP2, CTNNAL1, CTRB2, CYP2A7, CYP2E1, DDX18, DPM2, DTL, DUT, ENSA, EPHB2, ERLIN1, ETV2, FAIM, FAM149B1, FAM153A, FDFT1, FERRY3, FOXC2, GTF2H3, GUCY1B2, H2BC8, HDAC6, HNF4G,
HNRNPA3, HOXA1, HSD17B11, JPT2, KAT7, KNL1, LAP3, LMO4, MAP2K2, MEIS3P1, MIA2, MPZL1, MT1G, MTMR7, MVB12B, NBR1, NCR3, PAX4, PLCE1, POU5F1P4, PRAF2, PRKAG2, PRKCH, PROS1, PRPF18,
PRY, PTK2B, RAC2, REEP5, SH3BP5, SIGLEC8, SLC27A3, UBQLN2, UTP14A, VWA7, WFDC8, ZWILCH, ZWINT

Down-regulated or lower (100):
ADCY1, DEGS1, COL4A6, ADAM5, EIF4EBP1, CASP3, ATP8B4, DYNLL1, TSPAN4, GML, ADAM3A, NTRK2, CD86, H2BC5, FXYD3, CD47, FLJ11292, GNAS, CDH4, IKBKE, RALA, CNOT4, FERMT2, KIFBP, OXCT1,
ABHD2, BCL6, SACK1E, ACTB, DHRS12, CASP10, PTPRC, ATP2A3, CLDN11, DUSP3, CMPK1, ASB1, COL5A1, HNRNPC, ANXA3, CPNE3, LAMA3, DBN1, DDX27, GATA3, ST3GAL5, DCAKD, GFI1B, AMH, GUCY1A2,
STAT5B, DAXX, GPM6A, GPX7, PIP4K2B, IL1B, CDKL5, LSR, PCMT1, PAK4, ARL1, H2AC6, JMJD6, GNAI3, FZD7, LAGE3, LINC01558, CRB1, DNAJA2, ACADL, FOLH1, CES3, GDF2, ALAD, PSME2,
SMC4, ADGRE3, RETREG2, DDX19A, EFCAB14, CLSTN1, CCT3, FLAD1, TIMM17B, CDC16, NRTN, GTF2A1, EED, CTNND1, ATP6V1D, FKBP4, CYP2C9, AMD1, BABAM2, NRSN2, TGFBR2, ARMC8, ATP6V1A, WIPF2, COX5B
